# Properties Pd1 Rheumatoid Ra GSE154988 1

Organism: Homo sapiens
Source: Enrichr library RNAseq Automatic GEO Signatures Human
Set type: genes differentially expressed between conditions of a GEO RNA-seq study

Up-regulated or higher (250):
A4GALT, ABHD17C, ACTB, ACTG1, ACTR3, ADGRG5, ADM, ADTRP, AHNAK2, AIMP2, ALDOA, ALDOC, ALPL, APRT, ARHGAP25, ARHGAP31, ARPC1B, ARPC2, ARPC4, ATP5MC1, ATP5MC2, ATP5MC3, BASP1, BATF3, BBLN,
BCL2A1, BCL2L11, BIK, BSPRY, BTF3, C1QBP, CALM3, CALR, CAPZB, CARD9, CCL22, CCNB2, CCND2, CD58, CD80, CD82, CDKN2A, CENPW, CEP15, CFL1, CHPF, CLECL1, COPE, COTL1, COX17,
COX5A, COX6C, COX7C, CPNE2, CSF1, CTSH, CYB5R2, DCAF12, DNASE1L3, DNPH1, DOK3, DUSP2, DUSP4, DYNLL1, E2F1, EBI3, EBNA1BP2, EEF1A1, EEF1B2, EEF1G, EEF2, EIF3C, EIF3E, EIF3L, EIF4A1,
EMILIN2, ENO1, ENTPD1, ERICH3, FABP5, FABP5P7, FAM131C, FAM234A, FAM86C1P, FIBP, GAPDH, GGCT, GLYCTK, GNL3, GPX4, GRSF1, GSTP1, HERPUD1, HIGD2A, HNRNPA1, HSP90AB1, HSP90B1, HSPA5, IGFLR1, IGHG2,
IGSF3, IL10, IL2RA, IL2RB, INPP4A, IRF5, ITGAL, KIF26B, LCP1, LORICRIN, LPCAT1, LPXN, LRRC59, MARCKS, MCTS2, MDFIC, MICOS10, MICOS13, MIF, MPV17, MREG, MT1X, MTATP6P1, MYL6, MYO1C,
MYO1E, NACA, NDUFB2, NDUFB3, NDUFB9, NDUFS5, NDUFS6, NDUFV1, NEDD8, NLRC5, NME1, NOP16, NPM1, NPM3, NR4A3, PAICS, PARK7, PARVB, PDCD1, PFN1, PGAM1, PHB1, PHB2, PKM, PLEK,
PPIA, PPIB, PPP1R14B, PRDX1, PRSS21, RAB33A, RACK1, RAMP1, RARG, RASA4, RASA4B, RASGRF1, RBM3, RGS10, RHEX, RHOG, RNH1, RP11-460N11.2, RP11-465B22.3, RP11-5P18.10, RPL10, RPL10A, RPL12, RPL13A, RPL14,
RPL15, RPL17, RPL19, RPL23A, RPL26, RPL27A, RPL29, RPL3, RPL31, RPL35, RPL37A, RPL4, RPL5, RPL6, RPL7, RPL7A, RPLP0, RPLP1, RPS12, RPS13, RPS14, RPS16, RPS18, RPS2, RPS24,
RPS3, RPS3A, RPS4X, RPS5, RPS6, RPS7, RPS8, RPSA, SEC61B, SEMA7A, SERPINB9, SLC25A3, SLC25A6, SNRPD2, SPIB, SQLE, SRGN, SRP14, ST7, STEAP1, STX11, SYNGR2, SYTL3, TCF4, TFPI2,
TIMM13, TKT, TLCD1, TMEM132A, TNF, TNFRSF13B, TNFRSF1B, TNFSF12-TNFSF13, TNFSF9, TNIP1, TOMM22, TOX2, TSPAN33, TUFM, TXN, TXN2, UTP11, VEGFA, VOPP1, WNT10A, ZBTB32, ZMIZ1, ZNF215, ZNF706, ZNF804A

Down-regulated or lower (250):
RP11-701H24.9, RASGRP2, PRKCE, BRWD1, ACSM3, IRF1, PHLDB2, MEF2C, UTRN, ZFC3H1, AFF3, DPEP2, CCR6, CES3, CCNL1, STX7, HERC3, COA1, ARL11, CLK4, LCN8, HDAC5, FOXO1, BTN2A1, JAK1,
PCDH9, SUN1, DIDO1, ARHGAP32, SRSF5, KLF2, FGD3, CWF19L2, RPS6KA5, FCRL1, NLRP1, IL24, EPOR, PAN2, SKIL, PARP12, P2RY14, ANKRD44, TTC14, KCNG1, ZNF550, VAMP2, NCF1B, CBX7, CSNK1G3,
RUNDC3B, LINGO3, SNRNP70, HIPK3, SIPA1L1, ELF2, USP32, PNRC1, HNRNPH3, CD37, POMGNT2, RIPOR2, CLEC2D, TLE5, ANGPTL1, CEP120, BIRC3, GLYATL1, CREBRF, HIF1A, ZBTB26, SAFB2, PAN3, HERC2P2, TMEM156,
MARCHF3, TSPAN13, NPIPB4, RHOH, IGHV1-58, CHD1, SMCHD1, RHOQ, LMBR1L, SNX29, SCMH1, CRYBG1, STAG3L3, LYST, ZNF652, KAT2B, N4BP2L2, NR2C2, LUC7L3, ZMAT1, PCF11, MIS18BP1, GNG7, RP11-216L13.16, CALHM6,
NIPBL, CCDC32, FCER2, KAT6A, AMN1, CDCA7L, LTB, SARAF, SPOCK2, CLK1, DOCK8, BACH2, LHPP, RSRP1, LCOR, NHLRC2, PEG10, EPB41, TTC34, RICTOR, CDKN1B, ZNF800, PRPF39, SATB1, ABCD4,
ASH1L, LCORL, GLYATL1B, CENPC, SVIL2P, SLC38A2, ZNF525, TRIM38, ADPRM, ATP2B1, TP53INP1, RNPC3, SRSF8, IGHV1-69-2, PPP4R3A, TTC21A, HP1BP3, MYO15B, ZNF322, PNISR, ITPR1, AHSA2P, ZDHHC14, ZNF451, EVI2B,
MDM4, YBX3, CCPG1, CARNMT1, CCR7, AC245100.1, JMJD1C, S1PR1, BLOC1S6, TMT1A, ATM, BTG1, AKT3, TMX4, PIBF1, DENND3, LRATD2, OR2A20P, TCTN1, SNX10, DNAJB9, CCDC91, FAM111A, PHF3, RP11-705C15.2,
SAV1, MARCHF1, ATP11C, PARP14, IGKV1-33, RCSD1, COQ8A, ANKRD36, H2AC15, NFIX, IFRD1, ZNF677, YPEL5, USF3, NUB1, ARHGAP45, ZDHHC23, TXNIP, BNIP3P41, VPS13D, RAB24, LARGE2, RBM12B, CD55, GLCCI1,
CNTNAP2, TRIM22, SPPL2B, ATP10D, CARD8, SAMD9, C16orf54, COL19A1, LCN10, ADAM28, CEMIP2, JARID2, CD200, CHD7, DGKD, ARGLU1, IGLV1-36, AC241585.1, RBM39, CXCR4, ISG20, SLC30A4, GSDMB, WASHC4, RFX3,
MEGF6, RESF1, BCL7A, MKLN1, ORMDL1, MIGA1, PRKCB, RAP1GAP2, TAF7, CGGBP1, NT5E, VAMP4, CHPT1, IGHD, OVGP1, ZNF92, DMTF1, MAP4K4, ACSM1, PHF1, PRP4K, WDR19, PNN, RB1CC1, UPF3B

Study: GSE154988
